Gene set: CPC006 SW620 6H-b675700.cdx-0.04
Species: Homo sapiens
Database: Enrichr library LINCS L1000 Chem Pert
Set type: genes differentially expressed after treatment with a drug or compound
Resource: https://clue.io/

Up-regulated or higher (127):
UBQLN2, ADH5, DNAI2, DDX28, DMAC2, RBM15B, PCDH7, BCL10, CCR9, GRID2, INHBE, COL1A1, GNG5, SPN, SOX11, FCHO1, ARL6IP1, CDHR1, BAP1, DNAH9, OGT, PKP3, SPACA9, ERC2, ENSA,
KLF9, EP300, HSD17B11, VWA7, LIN7A, RITA1, SRGN, PLXNA1, PLXDC1, MELK, PODXL, CTF1, HINT1, SPPL2B, SMYD3, AAMDC, ELAC2, AASS, ANXA2P1, ACTG1, RREB1, SLC25A13, DNTTIP2, CCL25, BSPRY,
SNCA, ANKRA2, NUDT7, CENPC, PLSCR4, C5, CELF3, MAIP1, EDA, MIA2, HNF4A, HNF4G, HSP90B1, EMX1, DVL1, BAG3, CHD5, HOMER2, ZNF329, AQP1, CEMIP2, BICD2, IL22RA1, RFX1, CLU,
PRX, ADCY2, CCND3, G6PC2, FAM131B, ANKRD12, GLIPR1, CLN3, EIF4B, SLC29A1, CASP5, PTK2B, PIN1, RFPL2, EDEM1, NOP16, CRY2, HEMK1, NR0B2, MTCL1, CYLD, ASRGL1, ARID5A, CEP68, CDH3,
KBTBD2, SERPINB13, SMC1A, PLXNB1, NREP, CST8, PHGDH, SLC30A10, PPP1R14B, BHLHE40, FNBP1, JPT2, BCL2L14, GYPA, TSKU, POLR3F, MNAT1, EPOR, SYNGR3, DICER1, STX1A, PTMA, PRKX, MVB12B, GAPDH,
PLSCR2, DSG2

Down-regulated or lower (97):
ALDH6A1 HPCAL4 FAM224A NPAS2 BMP1 GM2A MRPL15 ATXN7L1 ARHGAP35 CYP1A1 LDHC ERG28 KRT8P12 CDH2 NRF1 DAXX SESN1 DNAJC16 CDH17 BABAM2 ALOX5AP ABHD5 ESRP2 BAD RTL8C
IFRD2 TDRD3 NR3C1 FXR1 ANGEL2 CAPRIN1 ARID3B DCTN1 WSB1 GP2 BMP3 ASGR2 ARHGEF6 WDR26 FEZ2 CTDSP2 GREB1 HDAC2 IL1R1 ACRV1 CIB2 EPB41L1 CD14 GAPDH HRH3
APOBEC1 IGF1R ADAMTS7 CEP85 ATP6V1F ATRX CYP2A7 NR3C2 CLTB HLA-DRA SPAG7 FN3K P4HA2 GLRA2 NOSIP NUP133 ABCC8 DSP IFT81 BET1 TBC1D31 AICDA EGFR RUVBL1 DUSP1
TIMM17B COL6A2 IL16 ID2 PFKL ADD3 NUBP2 PSMG1 SKP1 AFF1 NPR2 ADCK2 GATA3 CALU ELK4 ABCC6 CSF1 HEPH COPB2 CHERP GINS1 MCOLN1
